levothyroxine sodium-4069
Homo sapiens, Enrichr library Old CMAP

Set type: genes differentially expressed after treatment with a drug or compound
Resource: http://www.broadinstitute.org/cmap/

Up-regulated or higher (100):
- ACOXL (acyl-CoA oxidase like)
- ACSS3 (acyl-CoA synthetase short chain family member 3)
- ADGRB2 (adhesion G protein-coupled receptor B2)
- ADH1B (alcohol dehydrogenase 1B (class I), beta polypeptide)
- AHSP (alpha hemoglobin stabilizing protein)
- AKR1D1 (aldo-keto reductase family 1 member D1)
- APBA1 (amyloid beta precursor protein binding family A member 1)
- APP (amyloid beta precursor protein)
- ATP2A3 (ATPase sarcoplasmic/endoplasmic reticulum Ca2+ transporting 3)
- BEGAIN (brain enriched guanylate kinase associated)
- CACNB1 (calcium voltage-gated channel auxiliary subunit beta 1)
- CLUL1 (clusterin like 1)
- COL17A1 (collagen type XVII alpha 1 chain)
- CPN2 (carboxypeptidase N subunit 2)
- CRYBG2 (crystallin beta-gamma domain containing 2)
- CXCR2 (C-X-C motif chemokine receptor 2)
- EDN3 (endothelin 3)
- EHD2 (EH domain containing 2)
- ELOA2 (elongin A2)
- ERCC4 (ERCC excision repair 4, endonuclease catalytic subunit)
- ERG28 (ergosterol biosynthesis 28 homolog)
- ESRRG (estrogen related receptor gamma)
- FABP3 (fatty acid binding protein 3)
- FCER2 (Fc epsilon receptor II)
- FGF18 (fibroblast growth factor 18)
- FRMD1 (FERM domain containing 1)
- GAS7 (growth arrest specific 7)
- GGT1 (gamma-glutamyltransferase 1)
- GRM8 (glutamate metabotropic receptor 8)
- GUCY1A2 (guanylate cyclase 1 soluble subunit alpha 2)
- HDAC6 (histone deacetylase 6)
- HNF1B (HNF1 homeobox B)
- HNRNPD (heterogeneous nuclear ribonucleoprotein D)
- HOXB7 (homeobox B7)
- HOXD1 (homeobox D1)
- HTR7 (5-hydroxytryptamine receptor 7)
- IGFBP7 (insulin like growth factor binding protein 7)
- INPP4A (inositol polyphosphate-4-phosphatase type I A)
- IRF8 (interferon regulatory factor 8)
- ITGB8 (integrin subunit beta 8)
- ITPR2 (inositol 1,4,5-trisphosphate receptor type 2)
- KRT17 (keratin 17)
- LAMA2 (laminin subunit alpha 2)
- LILRB3 (leukocyte immunoglobulin like receptor B3)
- LOC100288944
- LOX (lysyl oxidase)
- MAGEA5P (MAGE family member A5, pseudogene)
- MCF2 (MCF.2 cell line derived transforming sequence)
- MCPH1 (microcephalin 1)
- MMP16 (matrix metallopeptidase 16)
- MTRF1L (mitochondrial translation release factor 1 like)
- MYOM1 (myomesin 1)
- NF1 (neurofibromin 1)
- NFKB2 (nuclear factor kappa B subunit 2)
- NPHS2 (NPHS2 stomatin family member, podocin)
- NRXN3 (neurexin 3)
- NUP214 (nucleoporin 214)
- NXPE4 (neurexophilin and PC-esterase domain family member 4)
- OGA (O-GlcNAcase)
- OMD (osteomodulin)
- OPRPN (opiorphin prepropeptide)
- PART1 (prostate androgen-regulated transcript 1)
- PCYT1A (phosphate cytidylyltransferase 1A, choline)
- PDE12 (phosphodiesterase 12)
- PHF3 (PHD finger protein 3)
- PIK3IP1 (phosphoinositide-3-kinase interacting protein 1)
- PITX2 (paired like homeodomain 2)
- PLEKHS1 (pleckstrin homology domain containing S1)
- PPARD (peroxisome proliferator activated receptor delta)
- PRB3 (proline rich protein BstNI subfamily 3)
- PSG6 (pregnancy specific beta-1-glycoprotein 6)
- PTGER3 (prostaglandin E receptor 3)
- PTGIS (prostaglandin I2 synthase)
- RASGRP2 (RAS guanyl releasing protein 2)
- RGS4 (regulator of G protein signaling 4)
- RIMS3 (regulating synaptic membrane exocytosis 3)
- RMND5A (required for meiotic nuclear division 5 homolog A)
- RPLP2 (ribosomal protein lateral stalk subunit P2)
- RS1 (retinoschisin 1)
- SEC14L5 (SEC14 like lipid binding 5)
- SGCD (sarcoglycan delta)
- SI (sucrase-isomaltase)
- SLAMF7 (SLAM family member 7)
- SLC10A1 (solute carrier family 10 member 1)
- SLC4A1 (solute carrier family 4 member 1 (Diego blood group))
- SLC67A1-AS (SLC67A1 antisense RNA)
- SMC1A (structural maintenance of chromosomes 1A)
- SPOCK3 (SPARC (osteonectin), cwcv and kazal like domains proteoglycan 3)
- ST7L (suppression of tumorigenicity 7 like)
- SULT1E1 (sulfotransferase family 1E member 1)
- SYT11 (synaptotagmin 11)
- SYT12 (synaptotagmin 12)
- SYT5 (synaptotagmin 5)
- TAF1 (TATA-box binding protein associated factor 1)
- TAL1 (TAL bHLH transcription factor 1, erythroid differentiation factor)
- TAS2R1 (taste 2 receptor member 1)
- TCHH (trichohyalin)
- TEX41 (testis expressed 41)
- THNSL1 (threonine synthase like 1)
- ZNF750 (zinc finger protein 750)

Down-regulated or lower (100):
MTSS2, RNPEPL1, ZXDB, CD79B, BMP10, AGO3, CDK6, EPN1, RBFOX1, ANKRD7, H3C7, CYBRD1, ABHD8, PLPPR4, C3AR1, IKZF5, CLIC3, H3C3, PBOV1, PARD6A, SCGB2A1, UGT8, ZNF268, SUN2, SCGB2A2,
GRTP1, KIFC3, DKFZP547G183, LOC257152, C1R, TUBA4B, RHOBTB2, CHM, BEND5, PLXNB3, MAK, MTA2, SLC4A3, TSPAN2, MTERF4, SPTBN2, SPRYD7, S1PR1, MGC12488, CABYR, CD82, KLF13, PTPRS, NPVF, GABBR1,
ARHGEF1, FBXO22, CSRNP3, ACADSB, SLITRK5, ANKFY1, IFI6, LRP5L, SAP30L-AS1, H4C3, DRC4, CHRNA10, SMG1, THAP7, NGF, RWDD2A, OXCT2, PLBD1, LOC282997, LAMC3, IL33, SELL, PER3, LY86, CLDN1,
PRR4, TRDMT1, BICC1, THRB, NXPH4, COLGALT2, OR1D2, TBKBP1, ASTN1, BDKRB1, QPCTL, TRIM25, MRM1, KIAA0753, SLC9A5, PLD3, SCN1B, KANSL1L, AKAP5, CHRNA9, NOL10, FBXW7, NAA80, ZNF747, AAAS
